PRELID3B
Homo sapiens, CM4AI KOLF21J CRISPRi Gene Perturbation Atlas, Harmonizome

Up-regulated genes (365):
ABCA12, ABHD12B, ABITRAM, ACADS, ACSBG2, ACSS1, ACVR1C, ADAM11, ADAM15, ADGRL4, ADIRF, AGBL2, ALG10, ANAPC11, APOM, AQP3, ARHGAP4, ATG4A, ATG9B, ATOSB, ATP2A1, ATP2A3, ATRAID, BACC1, BACH2,
BAIAP2L2, BAMBI, BBOX1, BMAL1, BTBD19, BTLA, BZW2, C16orf89, C19orf73, C1QTNF12, C20orf203, C22orf15, C2orf15, CA4, CACUL1, CALB2, CATSPER4, CAVIN3, CCNDBP1, CCR6, CCSAP, CCT3, CD38, CD72, CD79B,
CD8B, CDH13, CDH4, CEBPA, CENPK, CERCAM, CFAP276, CFP, CHST1, CHST13, CIART, CIB1, CLCF1, CLVS2, COL24A1, COL4A3, CORO1A, COX6A2, CPHXL, CPN1, CPXM2, CRB2, CRYGB, CSRP1, CX3CL1,
CYP2J2, DACT2, DAW1, DCAF4, DCHS1, DCK, DCST2, DCUN1D4, DDIT3, DGKG, DIO1, DNAI2, DNAJC28, DPYD, DRC12, DTX1, DUSP8, DYNLT5, EBF1, ECE2, EDA, EDC4, EHD2, EIF3I, EIF5AL1,
ELK1, ENKD1, EPHA2, ERCC6, ERICH6B, ERMAP, ESPN, EXOC3, EXTL1, F13A1, F3, FAM111A, FAM151B, FAM229A, FAM86B2, FANCB, FBXO46, FBXO48, FBXO6, FEZF1, FLNA, FLRT1, FOSL2, FOXJ1, FOXP2,
FOXP4, FREM2, FSD2, FSIP1, FURIN, FXYD5, FZD8, GABRB1, GABRP, GABRR2, GBA3, GCNA, GIP, GMPPB, GOLGA6B, GOLGA6L10, GPR108, GREM1, GRIK1, H2BC18, H4C9, HENMT1, HGF, HGSNAT, HS3ST2,
HSP90B1, HTR1A, IBA57, IFRD1, IFT54, IGFBP5, IL17RC, IL18, IL6R, INPP1, INPP5J, INSC, INSYN1, INTS11, IPO5, IQCE, JHY, KASH5, KCTD13, KCTD18, KLC3, KLRB1, KLRF1, LAD1, LAYN,
LBHD1, LBX2, LECT2, LGALS14, LIG4, LIMCH1, LIPI, LMOD3, LRCH2, LRIG3, LRP11, LRRC17, LRRIQ4, LRRK2, LTB, LYST, LZTS1, MAFA, MAGEA4, MAP1LC3C, MAPK12, MAPK8IP1, MAPRE3, MAT1A, MATCAP2,
MEI4, MGAT4C, MID1, MOB2, MORC2, MRPS30, MS4A14, MUC12, MXD4, NAIF1, NBPF14, NCAM1, NCAN, NDUFV2, NFKB2, NIBAN3, NKX3-1, NME3, NOS3, NRXN1, NSMCE4A, NXPE1, NYAP1, OGFOD2, OLFM3,
OPTC, OR52N2, ORAI3, OTOG, P2RX4, PACC1, PAQR5, PCDH15, PCDH9, PCDHB12, PCDHB14, PCDHGA5, PCSK1N, PDCL2, PDZD7, PFDN6, PIEZO1, PIH1D2, PIK3C2A, PIRT, PIWIL4, PKDCC, PLA2G4B, PLPPR4, PLSCR4,
PNCK, POLR2K, POMC, POPDC1, PPP1R3D, PPTC7, PRH1, PROC, PRPF31, PRRG4, PSORS1C2, PTGDR, RAB24, RALGDS, RAP2B, RBM11, RBM20, RPRD1A, RPS6KL1, RUBCNL, S1PR3, SAMD14, SCG5, SCTR, SEMA6C,
SERPINA10, SERTAD1, SGCG, SHC2, SHTN1, SIRPA, SKAP1, SKIDA1, SLC11A2, SLC16A14, SLC22A2, SLC22A8, SLC25A35, SLC30A5, SLC35F6, SLC46A1, SLC4A10, SLC52A1, SLC5A12, SLITRK3, SLX4, SMC5, SMIM10L2A, SNTA1, SNX11,
SOCS1, SPATA32, SPDYE17, SPDYE21, STK31, STK39, SV2B, TAC1, TAP1, TBC1D8B, TBX3, TCEANC, TCF19, TDRD10, TENT5D, TEX11, TIGD3, TIGD4, TIGD6, TJAP1, TMA16, TMED6, TMEM102, TMEM109, TMEM138,
TMEM187, TMEM255B, TMSB15A, TNFRSF9, TNFSF4, TOP2B, TP53INP2, TP73, TRIM21, TRIM69, TTC29, TUBB2A, UCP1, UGT1A8, UPK3B, UQCRHL, USP35, VHL, VPS11, VRK3, VSTM4, VWA1, WDR83, XG, ZBTB17,
ZFP37, ZIK1, ZNF181, ZNF266, ZNF354C, ZNF449, ZNF574, ZNF678, ZNF688, ZNF816, ZNF860, ZNF865, ZSCAN22, ZSCAN31, ZSWIM3
